Organism: Homo sapiens
Source: Enrichr library RummaGEO DrugPerturbations 2025
Set type: genes differentially expressed after treatment with a drug or compound
Resource: https://rummageo.com/

Up-regulated or higher (1211):
PGM2L1, VWCE, GFOD2, WDR45, NPIPA8, SGSH, PTPRB, CHAC1, ULK1, ZKSCAN7, EPCAM, PLXNA3, CENPT, GRINA, DEAF1, HBP1, ABCB11, ATP1A3, BTN3A3, SARM1, SLC25A22, PMPCB, RBM5, MPZ, RUNDC3A,
MIB1, CELF4, RAB9B, ZNF791, RAB40B, PISD, APBA1, THNSL1, KCND1, BLCAP, SEC31B, ATP6V1G1, ZBBX, RWDD2A, SLFN12, TUSC3, SYVN1, ADAP1, TMEM181, INTU, C6orf89, RTTN, RIMBP2, CALCOCO1, ADGRL1,
SNX30, PCGF3, TP53INP1, RGS8, ARFGAP1, ZMAT3, RFK, ATP6V0D1, CASKIN1, INA, VSTM2A, MOAP1, MAP1LC3B, PIK3IP1, SPRY3, SYP, TBCK, GNAO1, TMEM167B, TSPYL4, ISCU, CNGB1, MXD4, UNC79, BBC3,
FOXD4L5, BTG1, ZNF320, ALS2, CFAP263, RABGAP1L, IVD, CPEB3, MAPRE3, CGREF1, PARP6, ATRN, ARRDC4, STH, PACS2, OPRL1, WDR26, CSRNP3, SNAP25, B3GNT8, APOE, ZBED3, FER1L6, ZDHHC8, RAP1GDS1,
PNCK, DCAF5, TMEM167A, MCAM, SEMA4G, ATP6V1D, ABLIM1, PLEKHG5, RUSC2, CPNE9, SMIM18, DHX57, ANKRD13B, SIX3, ATP6V1F, GARNL3, DUSP28, EXOC4, PDZK1, CHPF2, C12orf76, DTX1, KIAA0319L, SPTAN1, CDIPT,
TSPYL1, LDOC1, ZNF84, TMEM130, AP5Z1, YPEL5, HECTD4, CYFIP1, TAF9, SEZ6L2, TCTA, PLD6, PRCD, LRRC4B, PSKH1, GOLGA7, PDE8B, SYT5, MSANTD4, SOBP, DAAM1, PORCN, ACSL4, DCUN1D3, FBXW11,
MYO7B, RHOQ, TMEM25, SYN1, FAM171A1, PEX19, NRXN1, GDNF, VLDLR, ZDHHC21, PIRT, FAIM2, PKMYT1, RAB3C, MAPT, SCEL, OSBP, TMEM120B, IRF6, OAZ3, SPIN3, MCCC2, DSCAM, MINDY3, CERT1,
MEF2D, FAXDC2, ACTR10, CDS2, CCNG2, FBLL1, SDSL, TMEM86A, MMP2, GSTA4, LAMA5, TOMM20, CMIP, SLC43A2, ATP13A1, TTC19, TTC3, MKRN1, ETFB, SUSD1, RYR2, APOC4, PTPN20, PLPPR5, CELF3,
JMY, MYO5B, DNM1, STRIP1, CBY1, DLK2, LCN6, SHISA7, STRC, GREB1, CLU, TTC39C, HECTD2, COMMD6, KCNIP3, UBR4, GPRASP1, BLOC1S3, SYNJ2BP, MFSD12, VAT1, FRMD5, SHC2, CAMKK2, ZHX3,
DDX24, ATP2B4, PNRC1, TSC22D3, ZSCAN18, CFAP44, SCAPER, CARMIL2, ONECUT2, EPHB2, NUDT16, ZNF419, UBXN8, SH3BP5, SYNRG, NSF, TMEM63B, RETREG1, ZNF697, RAB39B, TTC23, ADAMTS17, MYT1L, FBXW7, TOM1L2,
PTGR2, GALP, PCMTD2, SCRT1, CSNK1G1, KCNT1, TMEM231, GPR83, LRRTM2, DUSP3, RALGDS, PRNP, GRIPAP1, SUSD2, ATP6V1G2, B4GALNT4, SCRN3, DNAJC12, TTPAL, CNTFR, ASIC4, CYTL1, GOLGA2, ARHGAP18, PPIP5K1,
VIPAS39, TP53BP1, NPDC1, CYBA, SORD, PYROXD2, TMEM63C, PINK1, SMIM45, XNDC1N, GDPD1, TRAPPC14, C2CD2L, SOHLH1, MTFR1L, ZNF740, CTSF, APP, CHRNA3, AGAP4, ZSWIM8, COL26A1, RORC, SCN2B, PIK3R3,
GDAP1L1, SSC5D, ADCY6, PLEKHB2, KCTD10, UBFD1, ANXA6, CSNK1D, OPRM1, DNAAF9, PDE2A, FEV, RGS11, ZNF556, MFSD1, DYRK1B, SARDH, DDAH1, AKAP6, MADD, KIF5C, CAMKV, PEX6, SLC38A7, GSTK1,
LSAMP, SHF, ANO5, FBXO10, RETREG2, CCDC102B, GMDS, PRAP1, ISCA1, TRIM67, ZKSCAN1, HINFP, FAM171A2, EPHA8, ARMCX1, FNDC5, C14orf119, MANBA, DPP6, ERLEC1, MTERF2, MOB1B, CHURC1, C1orf50, LSG1,
PCDHGB1, PRKCZ, PODXL2, RAB11FIP5, TUBB3, LRFN2, AMPD3, SLC41A2, DUSP8, SAMD10, VPS39, PTPRN2, HS6ST3, TPBGL, NCAM1, FOXO3, LRFN4, HID1, PEX26, MEGF11, JAK3, PPOX, KCND2, BRSK1, GFUS,
ASAH1, ETFRF1, TAGLN3, CNTN2, LRG1, TPD52L2, CABIN1, ADGRB2, IQCE, DCLK1, LETMD1, RHBDL1, GRIK4, SHANK3, UAP1L1, GALT, BEX4, CRTAC1, SLC25A23, CCDC25, GKN1, SALL2, PLA2G4C, LOC100288966, SIAE,
MGRN1, KIFAP3, KBTBD11, SCN5A, SLC12A9, FKBP10, CERS1, SYT7, COL6A1, RAP1GAP2, SLC33A2, ZFAND3, BAHD1, CBFA2T2, ASIC1, SPOCK3, SLC18A2, KIAA0513, WDR59, NPIPA9, GPR173, GSDME, LMBR1L, NT5C1B-RDH14, LIMK1,
RIOK3, ERP44, H4C15, SCN3B, NBAS, KIAA1614, NMNAT1, PRKCE, LASP1NB, SPINK9, SCN2A, ASB6, C1D, SRRM4, SERINC3, COG1, TBC1D3L, NIM1K, WBP1, MIB2, LYPLA2, NISCH, RFX5, CD47, TYW2,
IRGQ, PIK3R1, KRTAP5-1, PTPRC, KDM7A, PSEN1, PTPRA, GPR155, HOXC4, YBEY, SLCO5A1, H2BC5, SPOCK1, FBXO41, PWWP2B, BCAS3, IFT38, DENND6B, PLCD4, DBT, COL13A1, CYP1A1, FAM219B, H2AC4, ATOSB,
AGO1, COL9A2, DPF3, SNORC, CCDC112, PLPPR3, SNAP91, RIPOR1, GPR137C, NDUFB1, RPL31, TMEM164, MTSS1, ABHD16A, TOMM34, SBF1, NEUROG2, FKBP1B, ARHGEF4, FBXL15, TSHZ2, ZNF778, RNF38, COPA, SNAPC4,
STX12, COQ8A, ANO3, DNAJB9, EEF1G, JPH4, MYH15, RPL37, ADAMTS7, DDO, KDM6B, UCKL1, TMEM190, PHYKPL, TMED3, ALPK2, AKAP8L, AQP2, NPIPB2, CIBAR2, GMPPA, NPPC, ZBTB7C, SRCIN1, MXD1,
GRAMD1A, SVOP, CCDC186, KALRN, WASHC2A, SPATA31H1, SYT12, ATP6AP1, SERAC1, NCBP2, DCAF4, DPP7, UBE2D4, CDC42BPB, PODNL1, TMEM17, ADAM32, SLC75A1, NATD1, SRD5A1, ALS2CL, CLASP1, KCNQ2, DYNC1LI2, NCOA2,
C19orf12, EXOC1, THTPA, ZNF395, ZNF827, TTR, NPIPA2, AKIRIN1, MPV17, COG6, SPTBN2, ARHGEF17, NR1D1, EFR3A, PGAP3, TUBGCP6, TTLL3, GABARAPL1, WIPI1, PIGZ, TMEM259, PDCD4, PEX5, ICA1, FAM222B,
ATP6V0A1, GFM2, ASMTL, TMEM229B, PCDHA11, ZBTB4, SH3BGRL2, MGAT4B, OCRL, NDRG4, VPS8, MARK4, TRIM36, IPO13, TMEM230, TIGD1, SMKR1, P2RX6, PRSS58, TCEA2, TNRC6A, ITFG1, DLGAP4, PKD1, FCHO1,
ABCG1, CYP7B1, APOL2, ATP8A1, SLC29A4, KIAA0930, H2AC6, TMEM178A, MAU2, TXNIP, TECPR1, KIF1A, CRMP1, RAB30, TTLL11, PCDHA8, WNT5B, NCSTN, FHIT, RNASEK, ZDHHC24, DYNC1I1, SORCS1, RNF217, MAPK10,
RWDD2B, BRWD1, TRMT44, SIPA1L1, LRRC24, ATXN7L1, MISP, AGPAT4, RAB6B, FAM120B, CRELD1, ZNF316, DNAAF10, EML2, VAMP2, NSUN6, DMPK, TM7SF2, INPP4A, IGSF9B, GAA, TSPAN11, ATG14, ST8SIA3, SYBU,
ZFYVE9, THADA, MYO5A, FGF14, ACSM4, TRIM46, SLC4A3, NMNAT2, CTIF, SPRED3, SCRN1, C17orf107, SRGAP1, TMEM245, FITM2, OGT, RUBCN, PNMA2, CLN8, CDK5R1, CCDC188, HADHB, SPRYD3, YPEL4, CACNB1,
CACNA2D2, PARM1, MAPK8IP2, NIPAL3, ANKRA2, PNPO, HAGHL, DNAJC30, ELP3, FAT2, PTGFR, RCCD1, YIPF3, ZNF610, NCDN, ALDH1L2, FRY, SV2A, NBR1, ITGA3, KDM4C, REEP5, PIP4P2, GDAP1, IMPACT,
TEX2, NOMO1, PTRH1, SATB1, SDC3, UBALD1, ERCC6, VEGFA, PROC, TPRG1L, COLEC11, ACTR3B, COL5A2, ARVCF, MATN2, CHGB, C14orf132, AP2B1, CPNE7, MXI1, TMEM9B, NT5C2, GOLGA8A, NAPB, PNPLA7,
GLCCI1, SERPINA2, NAP1L5, CLCN7, SLC25A16, SCO2, PRAF2, COLQ, SGIP1, SYNJ1, FBXO32, JUN, ANKRD7, AMHR2, CTSK, FABP6, NSMF, SLC27A1, EEF1A2, PCLO, SNED1, PTPRR, ANKRD34A, MCOLN1, ACADVL,
CPT1C, CAMK2B, SYNDIG1, KCTD21, ATP6V1A, NLRP2, HDAC10, ABCC1, ZBTB48, SLC35G2, PBLD, RNF41, COPG1, CREB5, KDM5B, FAM171B, GOLGA8B, PAFAH2, ZFYVE1, OGDHL, RMND5A, ATOSA, PREPL, INAFM1, GGT7,
TCP11L2, TMEM187, ZNF441, RFTN1, CCDC154, GRAMD1B, CRTC1, IFFO1, PITPNA, STX1A, GHDC, IDUA, C10orf67, PMFBP1, CST3, ADCYAP1R1, GLRX, PICK1, DGKD, SRRM3, EIF4G3, CYP3A5, MKNK2, LPAR2, CCNL2,
SLC18A1, RTL1, DACT3, C4orf50, L1CAM, AMPD2, APLP1, HM13, MAP7, AGBL4, PIGM, LLGL1, ING4, APBA2, HIPK2, CYP4F12, FSD1L, EEF2, UBN2, AQP6, KLHL24, PFKM, CA5B, TTC12, BLK,
TBKBP1, RXRB, SLC2A11, SUPT7L, TCTN1, TSPYL2, NALF2, SESN3, COX7A2L, SGSM1, FABP3, H2BC21, EBF1, BMERB1, MAP3K12, CTC1, PLK2, KIF5A, CREBRF, CLIP2, CHRFAM7A, SPATA31E1, PCNX2, PCSK1N, PSMB10,
TLN2, BCR, ARB2A, FBXL20, ANO4, PXYLP1, EPHX2, COQ10B, NPRL2, PPP2R5B, TRPM8, ZEB1, AMER1, FMNL2, SPTBN4, CYB5R1, DMXL2, MAPK8IP1, TERF2IP, CTSA, SYNGAP1, SPG7, DNAJB5, PCBP4, ATP6V1H,
EIF4A2, DTNA, SRGAP2, TIGD7, ANKRD46, SLC6A2, LNX2, C22orf23, LRPPRC, ZMIZ2, ABLIM2, SULT4A1, SEPTIN5, RNF112, WDR47, LMTK3, ADGRE5, MVP, GPSM1, ACAD10, RGS4, ADGRB1, RECQL5, DMRTC2, SHANK1,
DNM3, OTOF, PLXNA4, PRRC2B, ZNF512, PLEKHM1, GPRASP2, KCTD13, GIGYF2, SEMA6C, STK25, ALDH2, CA10, ZFHX2, TMOD1, HRH3, ZNF157, CAPNS2, ABCA2, EXOC6B, TSTD2, SLC24A1, LENG8, MCF2L, SPTB,
SDAD1, LRSAM1, DESI2, H2BC4, NEU3, SCG5, FAM174A, FAM117B, MAML3, UBE2Q2, KDM4A, TUBB4A, URGCP, ZNF284, TOLLIP, CFAP95, SGPL1, NAV1, ACBD4, PIP5K1C, RNF146, ST3GAL5, FKBP1A, MYCN, NME3,
DUSP5, AGRN, SYT3, VTN, DCX, DGLUCY, TMEM175, NALF1, GIT2, BSN, STOML1, PTGER3, ARHGEF9, SARAF, TOGARAM1, PNMA3, TSPAN7, RUSF1, ACAD11, LCA5L, ULK4, P4HTM, ZNF420, SLC7A14, PEX7,
HERC1, DENND5B, USP35, CFHR5, IGSF1, OPTN, HOMEZ, CLIP3, C10orf88, TMEM59L, ERVFRD-1, RPS18, AFMID, FAM216A, PABPC1L, PIK3C3, ACVR1B, MIGA2, SPRN, SLC25A42, SLC35A2, PTPRS, SSTR3, ATXN7L2, ARK2C,
PMS2, VPS41, GCSAM, GAP43, MACROD2, ROGDI, CD163L1, BORCS5, ZNF594, SYNPO, MYCBP2, FKBP11, NOVA2, CROT, CPEB4, KCNH2, WARS1, DOP1A, SH2D3C, BOC, YPEL2, MXRA7, SCFD2, CYTH1, EPG5,
SCAMP5, RGL2, CHPF, PLEKHM3, ZNF703, DPYSL4, RHBDD2, MCCC1, TBC1D9, ADAMTS13, PIK3R2, CARMIL3, ARHGAP9, APMAP, OXA1L, RAB3GAP2, ACAP3, PLXNA2, ZDHHC9, NCKAP5L, THBS3, SLC25A27, CYGB, HAS3, METTL22,
TH, TRAPPC2, MRGPRE, ZNF692, TLCD3B, PLA2G6, SCG3, CHMP1B, PPM1H, DKK3, VWA7, TRIM3, RCBTB2, ZNF425, STRA6, POLR3GL, GMIP, CDK6, GSDMB, ABCG4, PRPH2, GABRG2, PLEKHG3, BSDC1, AACS,
ARMCX3, B3GNT4, NIPA1, LPCAT4, BTG2, SEC22B, RHCG, FBXL16, ANKRD42, NIT2, NACAD, FAM167A, MARCHF4, MTURN, NRSN1, CLASP2, ERBB2, SPEG, FYCO1, ABCC10, ELOVL4, SERINC1, EMILIN3, DCTN1, ABLIM3,
LAMA4, FN3K, ENKUR, RAB5B, CLBA1, RELCH, ZFTA, TSNARE1, BBS1, H3C7, KLC4, TRAPPC6B, DGKB, ARFGEF3, SLC25A39, EVL, MCF2L2, GGA1, P2RX5, ADARB1, EHD3, EVI5L, BBS12, RTL8C, TFDP2,
TRIM11, PLTP, ADM, PCMTD1, CAMK1D, SLC23A1, SYNGR1, ARL15, IDS, CLSTN3, MAPK8IP3, TP53INP2, ACOX1, PCSK5, NKIRAS2, PLAAT2, NDFIP1, CADM2, ZER1, TMEM151A, DSTYK, TSC22D1, TMEM45B, SLC8A2, CCDC149,
LANCL1, GADD45G, DPH5, DOK6, PPM1L, PLCXD2, KIF3C, MAPK12, GPD1L, PPEF1, SH3BGRL, RAB3A, BTBD9, STK32C, CCSER1, TRIM2, TMEM150A, AJM1, TBC1D3B, CACNA1B, TEPSIN, SGSM2, FAM13C, CEP170B, AQP12B,
DMAC1, KATNIP, HEATR5B, INPP5J, PGAP1, TTYH2, SNX32, ADAM12, PARG, FAM13A, BEX2, QTRT1, SENP8, B3GALT2, CTNNA2, SYN2, ABR, ZNF462, RPS6KL1, IP6K2, OMA1, MICAL1, TDRP, CDK20, STEAP3,
NECAP1, RNF123, STMN4, PYGL, FARP2, RUNDC3B, NIPSNAP1, CHIC1, TCEAL4, TOM1, SMIM29

Down-regulated or lower (677):
MKI67, PRPF4, SUGT1, KXD1, TIMM13, RAVER1, CDK1, SRSF2, ADRM1, SOAT1, MRPS26, GLRX3, KCTD20, GFER, MRPS7, HMMR, SF3B4, BCL9L, RAD51AP1, MED6, MSRB1, TRDMT1, MCM6, TLCD1, POLH,
TBC1D1, RBM42, COLGALT1, POTEF, DDX18, DDX47, E2F1, RHNO1, CWC15, MYDGF, SNRPB, PCBP1, PDIA4, BARD1, INCENP, RFC4, SRSF9, ATG3, PSMC5, MIF4GD, REEP4, FANCG, GAS1, IFT25, UBP1,
PSMD2, CBR3, SNRPE, MESD, DHX38, CYP51A1, MRPL53, GPX4, GIPC3, EXOSC3, DNASE2, SLCO4A1, CRYGD, MTHFD1L, UNG, USP54, PPP2R5D, HNRNPL, MEA1, IPO9, SLC1A4, SH3D19, MRPL9, UBE2N, KIF23,
BUB1B, PSMD1, DTL, DAZAP1, THUMPD2, NIPSNAP2, DCPS, UXT, SSNA1, BLOC1S5, DNAJC21, SNX17, MCRS1, BAG3, TRAM2, CDT1, WDR4, CENPM, NAE1, RMI1, CHAF1A, RNF26, KRR1, PKN2, NLE1,
GK5, HSPA14, DIPK2A, TICRR, TMEM183A, SRRT, RANBP3, RAB8A, AURKB, B3GLCT, PATL1, NUP160, MDM2, SUV39H1, POP5, PPIE, UBR7, EIF4A3, DNMT1, TOR1AIP1, HAUS2, DDX46, ROPN1, PSMD11, BLVRB,
RANBP1, NUP43, PECR, PSMB2, METTL17, URB2, SENP1, LMNB2, ZNF880, PXMP2, NUSAP1, CDC25C, IQGAP3, SHMT2, HELLS, VPS29, MCUR1, VTA1, EIF4EBP2, KPNA2, LDLR, LRP11, E2F7, TUBB4B, BTN3A3,
PLK1, DIAPH1, BRCA1, SEC13, UBE2T, ADIPOR2, CHCHD5, CHST14, PRR11, CEP152, SPART, DESI2, RPS6KA4, MRPS10, NTHL1, RAB5IF, NCAPG, TUBB6, GPN1, FKBP9, RING1, TCF19, OSBPL11, BUB1, AOPEP,
ERCC6L, CENPX, FAABTP, RNF166, DCTN3, MTFP1, TMEM109, ING1, SORBS3, CCNA2, TAF5L, CHRAC1, CCNF, YWHAE, CENPS-CORT, PTPRA, PSRC1, SNRPD2, SPC24, PKMYT1, HPGDS, PCNA, SGO1, CNOT9, NSD2,
ACOT1, WNT3, EXOSC8, GLRX2, CENPK, MAZ, KIF2C, PPP1R35, DERA, NECTIN3, PFN1, MTFR1, E2F8, EHBP1L1, DUSP18, E2F2, POLD2, DEPDC1B, CYB5B, MRPL51, POP7, CDCA5, PSMC3, ZMYND19, CENPH,
SECISBP2, WRAP53, CHCHD2, SHMT1, ARHGAP11A, MATR3, SSU72, HNRNPD, ARRB2, APIP, SNRNP25, PIGW, TOR3A, KIF22, EID2, DONSON, HAUS8, MRPS34, TPX2, PSMC2, HIP1, TCTN2, EZH2, ZNF700, CHEK1,
TMPO, HMGA1, HNRNPH1, PSMD14, CDKN3, CGN, MZT2B, TUBG1, NEDD4, DNAJC9, JADE2, SLC52A2, MCM7, ITGB5, KMT5A, COG4, PPM1G, IDH1, RNASEH1, DCST2, NR2F6, RAB28, TP53I13, WAPL, RUMY1,
UQCC2, RAB1B, SNW1, ZDHHC18, SMC3, SGCE, CHAF1B, CNPY3, TUBGCP3, JMJD8, TMEM214, MAPK9, PTBP1, CDK5RAP2, COA3, HJURP, APPL1, QNG1, ANAPC15, SET, DBR1, SACK1D, TPM3, MRPL11, AP5B1,
MVD, DDX11, MEPCE, CDCA7, LSM2, H2AX, DERL2, CENPO, LRR1, OBI1, CHLSN, DDB2, CKAP2L, HMGN1, CINP, POLR3K, MCM8, FUS, FKBP3, TIFA, PI4K2B, SRGAP2, RAD54L, DSCC1, EMG1,
CWF19L1, HAUS5, KCTD3, LBR, GNA11, IRX5, CENPN, ICMT, TOPBP1, MVK, SDF2L1, ESPL1, PGAM5, WDR76, CHPT1, ZNF511, SDC4, DPEP2, PSMD6, POLA2, RPS19BP1, SAFB, SRP68, KRABD3, RBBP6,
STK24, NEMP2, EMP2, DHDDS, ATP7B, PIGU, DNTTIP1, CEP85, KNL1, HAT1, CYP3A7-CYP3A51P, ATAD3A, GAPDH, HAUS1, IFT56, LMNB1, HNRNPM, RCE1, KLHDC3, EI24, EIF3I, POLR2G, MAGT1, SUV39H2, ILF3,
PRXL2A, STT3A, MAGOHB, TAF6, CHD1, NSFL1C, PHGDH, DAXX, TMEM70, MRPS6, SOAT2, UFD1, MCM3, PTP4A2, SIVA1, ABHD15, KCTD9, CENPU, PSMB6, DNA2, APOO, MYO19, CEBPA, HNRNPAB, CEP20,
NCAPD3, NCAPG2, WDHD1, KIF4A, MAML1, SNRPA, NCOA6, WDR1, NCAPH2, ATG4D, BANF1, TMUB1, SELENON, RBL1, SLBP, PARP1, SLC19A1, MXD3, NFKBIB, DHFR, CANT1, RBM14-RBM4, MASTL, MBNL1, GDI2,
SKA3, PIMREG, PBK, CHMP1A, DCLRE1B, SLC37A4, LONP1, LSM5, SMC4, TECR, KAT8, ENDOG, GSR, NENF, C8orf82, BLMH, NUP188, GAR1, LEMD3, CNOT8, OTUD3, ARHGAP19, TFRC, TMEM141, CDCA2,
TIPIN, KIF1C, TCP1, PSMC1, DHRS13, ANKRD54, NUDCD2, MRPL24, ITPRIPL1, R3HCC1, CMC2, AURKA, TACC1, KCNAB3, PRDX3, HNRNPU, B4GALT1, MRPL48, UCK1, DDX56, STIL, UBE2I, FDPS, OAZ1, RBMX,
TMEM106C, NTAQ1, MDP1, NUBP2, SNX5, PAXX, KIFC1, SART1, NRDC, SLC25A15, CKAP5, POLR2C, GINS1, WDR33, RXRA, VDAC2, PHAX, GTPBP6, RFC2, FOXM1, MTMR2, FEN1, INO80E, SMPD4, SPC25,
SRSF1, SOWAHC, ALYREF, DDX55, MRPL12, POMP, OIP5, DUSP12, SLC25A21, RNASEH2B, MRPL23, GMNN, SEPTIN10, FANCE, DPY19L1, NUP85, HSDL2, RBM15, TTK, USP1, MRTO4, GET3, ARL4A, ILF2, HDGF,
ZNF592, MCMBP, ARPIN-AP3S2, ERLIN1, NDUFS4, CCNB1, FANCI, RBBP7, FOXJ2, DHX15, SLC25A5, PMF1-BGLAP, GXYLT1, HNRNPA0, SCRIB, PSMD3, SAC3D1, PSMB1, ATRAID, CIP2A, LRRC59, BRMS1L, GLE1, EEF1D, SH3GL1,
RBM17, EIF5, SUPT16H, GK, PTTG1, NOL12, TRIM13, HNRNPF, NUP58, EMC4, SFPQ, PRIM1, ZC3HC1, SNRPF, ANLN, CIB1, PPP1CA, PSMA2, DHX9, MND1, EIF3G, POLE2, ECI1, KIF11, DEK,
MYBL1, ARL3, KIF20A, CBR1, DTYMK, TANK, SLC29A1, POLE, THAP7, PAQR4, LDHA, ENOSF1, MAP3K4, CACYBP, CCT5, P4HB, KNOP1, KIF15, COPS3, POLR2E, AS3MT, CDCA3, CDCA8, SMIM10, DYNC2I2,
NUDT1, POLD3, NCAPD2, TEDC2, NQO2, KHDC1, EXOSC9, MARVELD1, DPP9, DDX39A, PRIM2, SPAG5, HAX1, MAD2L2, BRIX1, TIMELESS, TFDP1, DCLRE1A, CDC20, NCAPH, FNBP4, ZDHHC20, CKAP4, LRRC45, ATG101,
PSMB7, ELP5, ARHGEF39, SKA2, ELK4, PLK4, TACC3, RFC5, MSH6, CLPP, MRPS15, MRGBP, NEIL3, AGPAT2, RALY, UBE2C, SSRP1, CLSPN, ACBD6, ZWINT, CLN6, PSMG3, HNRNPDL, ANP32B, RAD9A,
RNASEH2A, LIN52, PPIL1, MRPL58, DOT1L, CALU, UHRF1, SMIM7, DSN1, PSMD12, MCM4, ERH, TROAP, RANBP9, TUBB, DRAP1, CEP55, H2AZ1, LRRC20, ADNP2, MT2A, IPO5, NUDC, MCM10, PSMA3,
PMVK, TUBA1B

Gene list: GSE216274,GSE216292 4 V 3 PALBOCICLIB HUMAN
Study: GSE216274, GSE216292
